Screen: Increased/decreased drug resistance in hTERT-RPE1, Methyl methanesulfonate (MMS) 25 nM
Species: Homo sapiens
Database: BioGRID ORCS
Description: KO of genes with a negative Z-score confers sensitivity to drug, KO of genes with a positive Z-score confers resistance to drug
Cells: hTERT-RPE1 (Retinal Pigment Epithelium Cell Line)
Setup: Drug Exposure, 18 Days, Methyl methanesulfonate (MMS) 25 nM
Phenotype: response to chemicals
Library: TKOv2 (CRISPRn, knockout, Cas9)
Format: Pool, positive and negative selection
Genes scored: 17369
Analysis: DrugZ
Hit criterion: Score.1 (Z-score) < -3.0 OR Score.1 (Z-score) > 6.0
Study: Olivieri M (2020), PMID 32649862

Hits (109):
- UBE2M (ubiquitin conjugating enzyme E2 M): Z-score -8.04
- FANCA (FA complementation group A): Z-score -7.48
- FANCC (FA complementation group C): Z-score -7.06
- FANCF (FA complementation group F): Z-score -6.89
- FANCB (FA complementation group B): Z-score -6.36
- FAAP24 (FA core complex associated protein 24): Z-score -6.22
- TXNDC17 (thioredoxin domain containing 17): Z-score -6.21
- AMBRA1 (autophagy and beclin 1 regulator 1): Z-score -6.01
- FAAP100 (FA core complex associated protein 100): Z-score -5.83
- NAE1 (NEDD8 activating enzyme E1 subunit 1): Z-score -5.78
- BTAF1 (B-TFIID TATA-box binding protein associated factor 1): Z-score -5.73
- PTPA (protein phosphatase 2 phosphatase activator): Z-score -5.67
- ATAD5 (ATPase family AAA domain containing 5): Z-score -5.51
- NAA30 (N-alpha-acetyltransferase 30, NatC catalytic subunit): Z-score -5.28
- CAB39 (calcium binding protein 39): Z-score -5.27
- FANCL (FA complementation group L): Z-score -5.21
- GET3 (guided entry of tail-anchored proteins factor 3, ATPase): Z-score -5.17
- UBA5 (ubiquitin like modifier activating enzyme 5): Z-score -5.12
- FANCG (FA complementation group G): Z-score -5.1
- RAD1 (RAD1 checkpoint DNA exonuclease): Z-score -5.06
- HUS1 (HUS1 checkpoint clamp component): Z-score -5.06
- FANCM (FA complementation group M): Z-score -5.04
- PTBP1 (polypyrimidine tract binding protein 1): Z-score -4.97
- FANCI (FA complementation group I): Z-score -4.93
- HUWE1 (HECT, UBA and WWE domain containing E3 ubiquitin protein ligase 1): Z-score -4.89
- FLCN (folliculin): Z-score -4.86
- CELF1 (CUGBP Elav-like family member 1): Z-score -4.85
- DSCC1 (DNA replication and sister chromatid cohesion 1): Z-score -4.74
- LIG1 (DNA ligase 1): Z-score -4.58
- ATXN7L3 (ataxin 7 like 3): Z-score -4.51
- AHR (aryl hydrocarbon receptor): Z-score -4.49
- FANCD2 (FA complementation group D2): Z-score -4.47
- SETD2 (SET domain containing 2, histone lysine methyltransferase): Z-score -4.45
- RAD18 (RAD18 E3 ubiquitin protein ligase): Z-score -4.44
- NPC1 (NPC intracellular cholesterol transporter 1): Z-score -4.3
- GET1 (guided entry of tail-anchored proteins factor 1): Z-score -4.28
- SLX4 (SLX4 structure-specific endonuclease subunit): Z-score -4.24
- PIAS1 (protein inhibitor of activated STAT 1): Z-score -4.23
- ERCC4 (ERCC excision repair 4, endonuclease catalytic subunit): Z-score -4.2
- ERCC1 (ERCC excision repair 1, endonuclease non-catalytic subunit): Z-score -4.14
- SMAD4 (SMAD family member 4): Z-score -4.09
- UBE2T (ubiquitin conjugating enzyme E2 T): Z-score -4.05
- APEX1 (apurinic/apyrimidinic endodeoxyribonuclease 1): Z-score -4.05
- AIP (AHR interacting HSP90 co-chaperone): Z-score -4.01
- SCAP (SREBF chaperone): Z-score -3.94
- CDC6 (cell division cycle 6): Z-score -3.86
- HDAC7 (histone deacetylase 7): Z-score -3.83
- WDR83 (WD repeat domain 83): Z-score -3.81
- NBN (nibrin): Z-score -3.75
- DUT (deoxyuridine triphosphatase): Z-score -3.75
- NASP (nuclear autoantigenic sperm protein): Z-score -3.75
- KPNA2 (karyopherin subunit alpha 2): Z-score -3.74
- CFAP20 (cilia and flagella associated protein 20): Z-score -3.72
- HIRA (histone cell cycle regulator): Z-score -3.72
- ESCO1 (establishment of sister chromatid cohesion N-acetyltransferase 1): Z-score -3.71
- TMED10 (transmembrane p24 trafficking protein 10): Z-score -3.69
- LAMTOR2 (late endosomal/lysosomal adaptor, MAPK and MTOR activator 2): Z-score -3.67
- DCPS (decapping enzyme, scavenger): Z-score -3.67
- GLMP (glycosylated lysosomal membrane protein): Z-score -3.67
- LAMTOR3 (late endosomal/lysosomal adaptor, MAPK and MTOR activator 3): Z-score -3.65
- PRTN3 (proteinase 3): Z-score -3.58
- HROB (homologous recombination factor with OB-fold): Z-score -3.57
- RRAGC (Ras related GTP binding C): Z-score -3.57
- VPS39 (VPS39 subunit of HOPS complex): Z-score -3.57
- HNRNPU (heterogeneous nuclear ribonucleoprotein U): Z-score -3.56
- FAM135B (family with sequence similarity 135 member B): Z-score -3.52
- MAPK14 (mitogen-activated protein kinase 14): Z-score -3.47
- ATP6V0C (ATPase H+ transporting V0 subunit c): Z-score -3.46
- GABPB1 (GA binding protein transcription factor subunit beta 1): Z-score -3.44
- DNTTIP1 (deoxynucleotidyltransferase terminal interacting protein 1): Z-score -3.43
- PALB2 (partner and localizer of BRCA2): Z-score -3.42
- BRCA2 (BRCA2 DNA repair associated): Z-score -3.41
- DPH1 (diphthamide biosynthesis 1): Z-score -3.41
- ACTR5 (actin related protein 5): Z-score -3.41
- VPS16 (VPS16 core subunit of CORVET and HOPS complexes): Z-score -3.41
- SERF2 (small EDRK-rich factor 2): Z-score -3.41
- MMGT1 (membrane magnesium transporter 1): Z-score -3.4
- TAF13 (TATA-box binding protein associated factor 13): Z-score -3.39
- ZNF823 (zinc finger protein 823): Z-score -3.38
- CABIN1 (calcineurin binding protein 1): Z-score -3.37
- RLIM (ring finger protein, LIM domain interacting): Z-score -3.36
- GIGYF2 (GRB10 interacting GYF protein 2): Z-score -3.35
- MAU2 (MAU2 sister chromatid cohesion factor): Z-score -3.32
- BMPR1A (bone morphogenetic protein receptor type 1A): Z-score -3.32
- RMI2 (RecQ mediated genome instability 2): Z-score -3.31
- SLC25A28 (solute carrier family 25 member 28): Z-score -3.28
- CCNF (cyclin F): Z-score -3.28
- SPATA31F1 (SPATA31 subfamily F member 1): Z-score -3.27
- RMI1 (RecQ mediated genome instability 1): Z-score -3.25
- PAXIP1 (PAX interacting protein 1): Z-score -3.25
- VPS33A (VPS33A core subunit of CORVET and HOPS complexes): Z-score -3.22
- MAD2L2 (mitotic arrest deficient 2 like 2): Z-score -3.21
- TMEM221 (transmembrane protein 221): Z-score -3.19
- NAA35 (N-alpha-acetyltransferase 35, NatC auxiliary subunit): Z-score -3.18
- OLA1 (Obg like ATPase 1): Z-score -3.18
- SCN11A (sodium voltage-gated channel alpha subunit 11): Z-score -3.18
- YJU2B (YJU2 splicing factor homolog B): Z-score -3.17
- GLMN (glomulin): Z-score -3.16
- KIF4A (kinesin family member 4A): Z-score -3.12
- MBTPS2 (membrane bound transcription factor peptidase, site 2): Z-score -3.1
- IFI30 (IFI30 lysosomal thiol reductase): Z-score -3.1
- SETDB1 (SET domain bifurcated histone lysine methyltransferase 1): Z-score -3.1
- CDCA5 (cell division cycle associated 5): Z-score -3.05
- SGO2 (shugoshin 2): Z-score -3.04
- COG7 (component of oligomeric golgi complex 7): Z-score -3.03
- EMC6 (ER membrane protein complex subunit 6): Z-score -3.02
- PMS2 (PMS1 homolog 2, mismatch repair system component): Z-score 6.9
- MSH6 (mutS homolog 6): Z-score 7.31
- MLH1 (mutL homolog 1): Z-score 7.58
